Organism: Homo sapiens
Source: Harmonizome dataset CM4AI KOLF21J CRISPRi Gene Perturbation Atlas
Set type: gene perturbation
Association: gene-gene perturbation associations by differential expression of gene A following perturbation of gene B
Measurement: gene expression by RNA-seq

Increased expression (239):
C11orf16 ZNF436 TP73 SPMIP9 ABCB5 ZBTB16 SNAI2 SIX1 DCST1 SBSN CYS1 BPIFC MMP20 TMPRSS15 BCO1 CASQ1 LRRC24 CIMAP1D NOTUM MAGEB17 RNF31 FCER1G FADS6 TMC2 PRODH2
CILP GPR151 TEX13B RNF212 OR2B6 UGP2 FOLR1 SLC5A1 NYAP2 ADGRE1 CYP2E1 AGTR1 SLC6A3 UPK3B MAGEA2 OSGIN1 ABHD16B THRSP RRAD RGPD4 KCNE4 CRX TTPA PCGF3 TCP11
WNT8B WNT8A SLC5A12 LBP PCDHGB3 IL5RA OR10A2 CYP4A11 SLC25A41 TKTL1 DSG3 APOA2 ADH1A OPRL1 MUC20 C1orf232 PRDM7 C4orf50 SYT15 FAM107A SLC41A1 WNT9B PABPC1L2B ESRP2 UTS2
FOXI2 CLEC6A GC IFNGR1 LOC122526780 LY6L CFAP97D1 TBXT MATCAP2 FYB1 RACK1 CES4A TMOD4 OTOS C1QTNF9 PAK1IP1 KLRF1 VIT C5orf52 RAB44 ZNF431 FAM168A E2F5 SPDYE6 CDC16
ZCWPW1 HBA2 VSX2 FAM43B DAO ADAR SLC45A2 ZNF575 OR2AT4 ULBP1 CBLN3 ANXA13 CKM GOLGA6L4 OR8D4 TPBGL FUT6 PRND SETMAR SMYD1 PLA2G4D CRHBP ERMN GBA3 NGB
HEMGN MAPK11 ALOX15B PIK3C2G NR2E1 MKRN3 LYPD5 INSM1 EPX NUTM2A FAM25G CABP5 IL17REL CRHR1 C2CD4A KCNF1 CLEC4D MAMLD1 ALDH3B1 DRD2 ALDH3B2 SPINK9 UTS2R CTXN3 CTNNBIP1
AKR1B15 BRDT AQP7 CXCR6 CTAGE4 OR10R2 MCTS1 FIBIN CFAP126 GALR2 ALDH8A1 SGCA CSF1R FBRS GRM6 CHRDL2 GOLGA8T C22orf31 GALNTL5 SLC10A5 PHACTR3 AIRE RPEL1 GSTT2 TPPP
ITIH2 SERTM1 TMEM132C LRRC38 PAIP1 IL33 C1orf105 SNTN CD8A GSC2 TRPM5 NAT16 GPBAR1 GLT6D1 CHRM1 GAS2L2 LYZL4 TM4SF1 SFTA2 CLCNKB UBR7 PSMA8 TGM3 CPS1 ABHD1
LRRC20 OTUB2 TOLLIP SLCO3A1 ZNF782 FGF2 ITPA GLI1 FAM20C WDR82 ERMP1 ANXA7 EMC6 KLHL12 PACSIN2 IPO4 TTC17 UQCC1 KIF26B LAMTOR3 CPNE3 GLI4 GABRQ MMP24OS P3H1
MTRFR IL7 SCN1A RNF135 FERMT1 L3MBTL4 LRP4 RAN C2orf69 DYSF FREM1 TKT ELK1 RELL1

Decreased expression (123):
RBP1, CHGB, ASB18, SIGIRR, SLC14A2, TBC1D24, HTR1E, FANK1, MYL5, GTF2IRD2, COL24A1, PODN, VENTX, SPMIP11, BTBD18, ATXN7L3B, ATP6V1C2, SYTL4, AKT3, LEKR1, LPAR5, CMKLR1, RAB31, PRRT4, CEP295NL,
ANKEF1, MBLAC1, C19orf67, RPL3L, CACNB1, MS4A15, SLC6A2, TMPRSS11E, ATOH7, LIPI, KISS1R, C6orf120, CUL5, MYL3, HCN2, RCSD1, CMTM4, H4C14, SSC5D, CC2D1B, PCDHA13, NT5DC4, YWHAE, GRAMD1C, ADGRD1,
CEP43, PAQR9, BBOF1, ADAP1, ADGRL4, RASA4, ACSS3, ART1, FBXO15, MROH7, CDC20B, PLCZ1, RAD51AP2, EFCAB8, VN1R1, APOH, DCLK2, ISY1, CD53, PFKM, OR3A2, PLA2G4A, PDE12, CYB5A, SDR42E1,
RNF145, C19orf38, FYB2, TRIL, CD248, NET1, DCAF12L1, HRC, CNGA4, WDR35, PER1, HSPA8, UMAD1, GOT2, TOP1, FSTL1, B4GALNT3, OFD1, MSI1, TRAPPC6B, PI4K2A, CROT, DDX60, ADGRA3, KNL1,
SMU1, EIF3H, BMP6, CORO2B, DDX6, ARLN, PGS1, MRPL16, MCF2, RASSF5, ARID5B, SOX13, KRR1, FHDC1, EML1, CREBBP, DUSP28, KLHL10, CHP2, MMD2, FAM240C, BTN1A1, IFIH1

Set: RUNX2
runt-related transcription factor 2. This gene is a member of the RUNX family of transcription factors and encodes a nuclear protein with an Runt DNA-binding domain. This protein is essential for osteoblastic differentiation and skeletal morphogenesis and acts as a scaffold for nucleic acids and regulatory factors involved in skeletal gene expression. The protein can bind DNA both as a monomer or, with more affinity, as a subunit of a heterodimeric complex. Mutations in this gene have been associated with the bone development disorder cleidocranial dysplasia (CCD). Transcript variants that encode different protein isoforms result from the use of alternate promoters as well as alternate splicing. [provided by RefSeq, Jul 2008] (NCBI Entrez Gene Database, 860)
